BRD-K46348476
Homo sapiens, Harmonizome dataset LINCS L1000 CMAP Chemical Perturbation Consensus Signatures

Set type: small molecule perturbation
Association: gene-small molecule associations by differential expression of gene following small molecule perturbation
Measurement: gene expression by L1000 assay

Increased expression (244):
MCOLN3, RPS3A, FIG4, ANKZF1, RPS6, RPL22, EGLN3, PPP1R7, PRKAR2B, TTLL3, CCNO, HCP5, SMARCD2, WHRN, NLRP2, TSNAXIP1, ALOX5, RPS15A, RPS27A, RGS9, STX4, PLA2G4C, TBX19, BIRC3, FUT2,
HLA-DMA, DRC9, PIERCE1, CT55, KLF4, HLA-DRB6, MMP12, FCGBP, ZSCAN18, PDE6D, PDCD6, CFAP44, DYNC2H1, LRRC1, DNAH7, DNAI7, TBX10, PYCARD, ITGAM, STK25, SRD5A1, DNAI4, IGFBP5, ERMP1, PTEN,
ZMYND10, PAK3, KAT8, ZNF606, PRR14, SIDT1, BCL11A, CLDN4, TUBA1A, RAPSN, CDS1, YIPF6, CISH, USP20, SLC5A7, SERPINB8, TSPYL1, GEMIN8, LYZ, SERTAD3, PLGRKT, BIN2, BCL7A, MBD5, LAMA1,
CCDC170, TNFRSF11A, CD44, RNPEPL1, AP1G2, HLA-F, PLCB1, TUBB1, GJA1, HOXB7, HLA-DMB, CNNM4, CIITA, CRELD1, SPAG8, SLC25A20, HDAC2, IQCE, HOXB6, DNAAF1, EPS8L1, CHP2, OAT, NELL2, ARF5,
TSGA10, CD1C, RPS21, DOP1B, TCHH, CRAT, CEMIP, WNT5A, SV2A, FKBP1B, CYSLTR2, FRK, CD1A, MUC4, IL2RG, KIF22, PLP2, OLFM1, AMBN, RRAS, CCNG2, TTC21B, TMEM45A, RENBP, HIF3A,
TOP2A, PMAIP1, SERGEF, MB, DSPP, MANBA, PARP16, UST, KDM4C, TM7SF2, HLA-DPA1, KDM5D, TMEM120B, ZSCAN5A, MREG, CLUHP3, WDR70, FRAS1, EFHC2, PECR, IDH1, JHY, EXPH5, TCAF1, SLC29A3,
SFMBT1, NAAA, COX8A, ZDHHC13, SPIB, DUOX1, CHST15, RAB11FIP1, PALLD, ALDH5A1, ALOX15, SSX3, VSTM4, OCA2, SLC2A1, ZNF419, MARCHF2, BOLA1, CYB561D2, LRRC23, TMEM8B, RPL28, AEBP1, RASGRP1, ATP12A,
MYCL, TMEM131L, PAMR1, ZBTB24, UBA7, HOXB5, ZBTB48, FCER1G, PRUNE1, IFT70A, FADS1, EGFR, TJP3, ZNF862, CBFA2T3, FCER1A, PPP1R15A, TCIRG1, RPL13A, HEY1, DENND1C, ATP7B, TYMP, SCUBE2, EN2,
MCM9, IFT140, ANKRD6, PRLR, GALT, LAMP3, ZNF83, MAZ, HLA-DQB2, NEU1, IRAK4, PRKG2, CD209, MAFB, DVL2, SLC35A2, ZNF556, RCBTB1, CD1B, PDK3, DSG1, OGFOD2, WASF1, CEBPG, RNF41,
DUSP14, MAX, NRCAM, FABP6, SOCS1, CASK, SKP2, CD86, CLEC7A, DZANK1, DXO, BCL6, CTPS2, LMAN2L, C11orf21, PPP4C, DCAF10, PSMC4, L3MBTL1

Decreased expression (452):
AFM, SHBG, NRG1, G6PC1, GYS2, GADD45A, LPA, BHMT2, LGMN, NME1, PAH, CRHBP, COX7C, MOG, APOF, LPAR2, HGFAC, NR1I3, DPYS, HAO1, QPCTL, MAML3, SERPINA4, OR10J1, ANGPTL3,
CYP4A11, PDE6H, LPAR4, GLYAT, CRX, ALDH8A1, SLC22A1, LECT2, C9, SPP2, PLG, CRYAA, DMRT1, NIN, PRND, ABCA6, F9, AGGF1, CHRM3, AOC3, GCKR, ADM2, PRG4, F13B, TBR1,
FABP1, PEX5L, CYP2A6, OR11A1, XRCC6, DEPDC5, LPAL2, SLC10A1, ELOB, KNG1, GGCX, FEZF2, KIAA1614, CCIN, TBCA, ALDOB, BHMT, CYP3A43, SLC22A8, RAP1A, ATP5F1A, DKC1, C8B, ETNK2, HPD,
CADPS, MYH11, CYP2C9, MCF2, CRYBB1, PTH1R, MOBP, CETN3, SLC6A1, ZNF81, GOT2, CRP, SLCO1B1, SLC22A6, CLSPN, PHF24, ZNF780B, CTPS1, SLC2A2, NEUROD2, LAMB1, FAM131B, PTH, GRIK3, AKR1D1,
NR1I2, CRISP2, SLC34A1, GJC2, PURG, SOD3, CNMD, FSCN3, MSRA, TNIP3, MYO7B, THPO, OTOR, VHL, PPIA, PCGF3, SLC16A2, HTR2A, NPHS2, HGF, CHRDL1, MC4R, A4GNT, RASA1, B3GAT1,
CSNK1G1, ST8SIA3, CFL1, UGT2B4, ITSN1, PBLD, ALDH7A1, PROC, MAU2, SERPINB10, XIAP, CORO2B, RPL7A, CYSLTR1, ACAA2, GPR75, XPNPEP2, CCDC144A, ART4, ESF1, TNFAIP1, GLRA3, RPGRIP1, ITGA9, CPN1,
MGLL, MCF2L2, USP2, DHFR, NACA, NOX3, RAVER2, TAT, IMPG1, SLC38A4, CNGA1, CACNA1C, CFHR5, IFNA21, DESI1, HAO2, ACOXL, SERPINF2, ST3GAL6, HBE1, TLL2, KIF26B, MLNR, SLC5A2, TRAPPC8,
LINC00574, CYLC2, GABRA5, ACSL6, FAM13C, RTRAF, SLC12A1, PRM2, KLF7, MATN3, ITGA1, SMTN, FXYD6, APCS, IDH3B, LYZL6, PITPNB, SLC2A4, KNL1, KCNH6, IL18BP, SLIRP, PRKN, PLEKHA2, PTPN11,
HOXA2, COL4A6, HOXD13, ACACB, ASH1L, RNPS1, C6, CSF2, CFHR4, CNGB1, SARDH, USH2A, ACSM5, TNP2, SEMG1, ELAVL2, RPS18, PRLH, EXOC6B, ANKRD7, MST1, PDHA2, ORM1, RFPL1S, PPP1R16B,
ADRA1D, DIS3, KDM8, MTTP, ZNF613, DDX1, SCRG1, HSD17B6, APOM, PDPR, FCN3, TMPRSS6, HADHB, EDIL3, ELK4, SLC7A2, IFNA8, SERPINA7, CYP7A1, LY6G6D, FTCD, ATP5PB, APC, MPRIP, ADCY10,
PITPNM3, PROZ, ZCCHC24, IL36G, NSA2, SLC4A10, PCDHGC3, LUC7L3, PRL, RPL31, PLSCR4, NOCT, SLC5A12, BPESC1, SLCO4A1, RFPL1, ADAM2, KCNJ9, OR6A2, CCL16, ZNF674, NEUROG1, TCP11, MYO16, CUX2,
MIA2, EIF4ENIF1, UQCRB, RPL7, ABCA8, ERC1, AMELX, PPY2P, CERK, SLC22A7, H2AZ2, CLCA3P, PPP1R12B, CSDE1, NAB1, TRMT44, TRPV5, CCDC181, SEPTIN7, POP1, GRB14, ITIH4, DDX46, TSPAN2, FETUB,
KARS1, ACTB, TAF13, PLSCR2, EPPIN, C2orf68, HYAL1, BMP5, AGXT, RPS23, MBL2, OGDHL, ZXDB, ARPC5L, C8A, IKZF3, ZNF407, TASL, TEX14, LRAT, YME1L1, FGL1, CYP2B6, GPR176, SPO11,
SERPINC1, MAGEA11, PLS3, TNFRSF8, NOL11, PAPOLB, SOCS7, DMC1, DHX15, ENTPD5, RPL37A, GLS2, ZFR2, TAC3, TTC28, MASP2, NDUFAF7, ADH6, PTPRD, RTCB, UTF1, TM4SF1, IL33, RASSF8, AKTIP,
GIPR, MTMR9, RPL19, OLR1, ZNF80, GOSR1, PCDHA9, LRTM1, NELFCD, TXNL4B, TRIM23, SPOCK3, SHISAL1, SLC12A2, SLC30A3, DDX25, ELOVL6, WWC2, KIFC3, F12, OR10H2, KCNA1, DBF4B, F11, CYP2C19,
NACA4P, FCN2, GPATCH4, TNFSF15, CCDC177, RPL41, TMPRSS15, TLE6, PRSS21, CHM, MBTPS1, PIWIL2, DMXL1, CLEC2D, KERA, UQCRH, FOLH1B, FKRP, EHHADH, FOXD3, ABCG5, NOP14, PDE6C, BAAT, DAZL,
GUCY2F, ASB9, CMKLR2, PPEF2, COX6B1, XRCC2, GLP2R, NR5A1, FCGR1A, PRSS50, R3HCC1L, TSLIG3A, DNAJB5, GABRR1, NR0B2, GPSM2, RPL21, LRP8, TEX12, SERPINA6, KIF13B, KCNB2, GABRR2, SLC12A3, FGF14,
BCHE, CHIT1, OTC, ALDH1B1, WDR4, RPLP1, DHFRP3, NDST1, SOX5, OASL, GCGR, MTMR7, SUV39H2, ACTL7A, MCM3, IL12B, CYP2C8, DRG1, HAPLN2, P2RY2, CPB2, OXCT2, AQP2, GGCT, YTHDC2,
TYRO3, HERC4
